CPC018 MCF7 6H-cccp-10.0
Homo sapiens, Enrichr library LINCS L1000 Chem Pert

Set type: genes differentially expressed after treatment with a drug or compound
Resource: https://clue.io/

Up-regulated or higher (112):
ACSBG2, ADAM10, ADAM11, ADAMTS7, ADCY2, ADCYAP1, ADH5, ADRA2A, ADRA2B, AGPAT1, AK2, ANP32A, AP2S1, ARHGAP35, ARID5A, ARID5B, ASRGL1, ASS1, ATP11A, ATP2B1, ATP6V1E1, BCKDK, BCL10, BCL2L14, BHLHE40,
BMP15, BTBD2, C11orf71, C2CD5, CA4, CALU, CAT, CCDC59, CCL25, CCR9, CD40, CDH3, CEP104, CEP76, CFH, CLEC4A, COPZ2, CPD, CYLD, CYP2J2, DCAF10, DNAH9, DPM2, DR1, DYNC2LI1,
DYNLT1, DYRK2, EI24, ENTREP3, EPOR, EPS15, ESR1, FAM149B1, FBXL12, FBXL6, FBXO9, FER, FERRY3, FLJ42627, GAPDH, GREM2, GRID2, GRIK1, GRM5, GYS1, HDAC6, HESX1, HSD17B11, ICMT, ITPR1,
JPT2, JUN, KIF5C, KXD1, MAIP1, MVB12B, NR3C1, NXT1, PAX4, PCGF2, PLCE1, PODNL1, PPARG, PRAF2, PRCP, RBM15B, REX1BD, RFC2, RFC5, RRP8, SLC19A4P, SLC25A13, SLC27A3, SMC1A, SMNDC1,
SNCA, SORBS3, SYK, TACC2, TAF4, TRIB3, TRIM13, UBE2C, UBQLN2, ZNF287, ZNF821, ZWINT

Down-regulated or lower (49):
ABHD2 ADRB2 AFF1 ARMH3 ASGR1 ATP5MJ ATXN7L1 BBX BDH2 BMAL1 CACNA1I CAPZA2 CBX8 CD8B COPS5 COX7C CPA2 CUL3 CXCR4 DLG1 EED EML3 FLJ11292 FN1 FZD9
HRH3 IQGAP1 JMJD7 KNG1 LHX1 MBD3 MMP1 NQO2 NR2E3 NR4A3 PLCB3 PLXNA1 PPP1R14B PTPRK PVALB PVR RNF19A RPL18 TAPBPL TRAM2 TUBB6 YRDC ZC2HC1C ZNF10
